Organism: Homo sapiens
Source: Harmonizome dataset GEO Signatures of Differentially Expressed Genes for Gene Perturbations
Set type: gene perturbation
Association: gene-gene associations by differential expression of gene A following perturbation of gene B
Measurement: gene expression by microarray

Increased expression (285):
ABCB4, ABCC4, ABCF1, ACRV1, ADA2, ADAM10, ADAM20, ADAMTS1, AKAP12, ALOX5AP, ANGPTL2, ANKRD46, ANOS1, ANTKMT, AP2A2, APOL1, ARFGAP2, ARHGEF40, ARID5B, ASF1B, ASNS, AURKC, AXL, B4GALT3, BACE1,
BATF3, BCL2A1, BDNF, BEGAIN, BMP2, BRMS1, C1QA, C2, CA2, CADM1, CALHM2, CAMP, CCL2, CD244, CD36, CDC25B, CDH12, CDKN2B, CEACAM1, CHAC1, CHST2, CHST3, CKM, CLCA3P, COL15A1,
CREM, CRISP1, CRYBG1, CX3CR1, CYB5R2, CYP4F2, DDIT4, DGKI, DKK2, DNM3, DPYSL2, DUSP9, DYNLRB1, EDA2R, EGR1, EGR3, EIF4EBP1, ENC1, ENTPD1, EPHB1, EXPH5, FARP1, FCER1G, FCGR1BP, FEZ1,
FLRT1, FOS, FUT1, FUT4, FYN, GALNT7, GARNL3, GAS7, GCNT1, GGT5, GNAT3, GNRHR, GOT2, GPC3, GPR63, GPR65, GSDME, GZMM, HIPK2, HLA-DQB1, HLA-DRA, HPS5, HSD11B1, HSD17B10, HSPA12A,
HSPA13, HSPB7, IFI16, IFNA21, IFT57, IGF1, IGFBP4, IL36A, IL3RA, INHBE, IQSEC2, IRF2, ITGA7, ITGB6, ITGB7, KCNMB1, KCTD12, KRT1, LAMB3, LAMC1, LGALS3BP, LIN7B, LINC00939, LMF1, LOC392555,
LPL, LRFN3, LRRC17, LST1, LTC4S, LURAP1L, LY86, MAD1L1, MAFB, MAGEF1, MAP1B, MAP3K19, MAP4K1, MAPK8IP1, MARCHF1, MARK1, MED31, METAP2, MORC3, MRPS31, MUL1, NAMPT, NAP1L2, NCALD, NECAB2,
NEK3, NELL2, NFASC, NIBAN1, NLGN4Y, NPDC1, NPM3, NR1H4, NRGN, NT5E, NUDT4, NUPR1, OGFRL1, OR12D3, ORM1, PAK3, PATJ, PCDH11Y, PCDHB3, PCK2, PDCD2, PECR, PIPOX, PITPNC1, PITRM1,
PLAU, PLPP1, PNOC, POGLUT2, POMGNT1, PPFIA4, PPIL2, PPP2R1A, PPT1, PRKCE, PROCR, PRPF19, PRPSAP2, PSAT1, PSMA6, PSMB9, PTGIS, PTPN7, PTPN9, PTX3, PUDP, PYCR3, QSOX1, RAI14, RAX,
RBM4, RGS16, RGS2, RHBDD3, RNASE6, RND3, RNF130, RNPS1, ROBO1, RPL15, RPL27, RPL29, RPS6KA2, RRM2, RSL1D1, S100P, SAMSN1, SASH1, SCAF8, SCAMP5, SCARF1, SDF2, SEMG2, SERPINB3, SERPING1,
SIAH2, SIGLEC15, SLA, SLC16A2, SLC25A20, SLC2A3, SLC31A1, SLC34A1, SLC36A1, SLC7A7, SLITRK5, SOBP, SORL1, SPATA31C1, SPRED2, SSBP2, ST3GAL5, ST3GAL6, ST6GALNAC4, STK10, SV2A, SYNC, TDO2, TEKT2, TGFB1I1,
THAP12, TIMP2, TIMP3, TMEM158, TNF, TNFRSF10C, TNFRSF1A, TNFRSF21, TNFSF14, TP63, TRAF3IP3, TREM2, TRIB1, TRIB3, TRMT11, TSPYL4, TTLL5, TTTY2, TUBA1A, TUBB2B, TYR, UBA2, UBE2L6, UGT1A4, UGT8,
UQCRC2, USP47, VEGFC, VEZF1, XYLT1, YTHDF2, ZNF253, ZNF536, ZNF835, ZP2

Decreased expression (194):
AGPAT2 ALDH8A1 ANTXR1 AOC2 AP5M1 AQP5 AQR ARHGAP28 ASAP2 ASPN ATOX1 ATP2B2 ATXN8OS B3GALT5 BBX BPHL BTBD8 BTN2A2 CALD1 CAMTA1 CCDC68 CCT3 CD38 CEACAM6 CGA
CHML CILK1 CNN2 CNOT6 CRYZ CSAD CTSB CTSG CYP2R1 DAAM2 DARS2 DCLK1 DCP1A DDX42 DENND5A DHX32 DHX58 DNAJB2 DOHH DPF2 DPT DPY19L4 DTX2P1-UPK3BP1-PMS2P11 DUSP5 DYSF
ECI2 EIF6 ENPP3 EPM2AIP1 ETF1 FASTKD2 FETUB FMR1 FST GAL GATC GDE1 GIPC2 GLYAT GMEB1 GP9 GPBP1L1 GPN1 GPR171 GPR4 GPX7 GTF2E2 GTF2H2B H2AC6 H2BC12
H2BC5 H2BC7 H2BC8 HIF1AN HMOX1 HOXA5 HSD17B3 HSD17B4 HSPA1A ID1 IFT70A KCNA2 KCNQ3 KCTD15 KDM7A KIFBP KLF1 KLHL21 KRIT1 LAMA5 LARP7 LSAMP LZTFL1 MAP3K3 MAT2A
MCF2 MERTK MLF2 MRGBP MRPL46 MRPS18B MSH2 MTHFD2 MTMR9 MYBBP1A NACA NACA2 NCAPD3 NEFH NGB NKX3-1 NOL7 NOLC1 NUAK1 NXT1 NXT2 ONECUT2 P2RY2 PCDH9 PGLS
PHIP PIP4K2C PLAG1 PLAT PLBD1 POLH POLQ POU4F2 PPP1CC PRICKLE4 PRKCI PRTN3 PTK2 PTP4A3 PTPRM PUS3 RABEP1 RAG2 RALBP1 RASSF1 REG1B RGS13 RHBDF1 RIF1 RPS27A
RRN3 RWDD3 SCD SEC62 SEL1L3 SERINC1 SF3B2 SFRP1 SH2D3A SIGLEC6 SLC12A6 SLC12A7 SLC2A8 SLC35A3 SMAD1 SNAPC5 SNTB2 SPTBN5 ST6GALNAC2 TACR3 TBX3 TBX6 TERT THAP7 TLE4
TNMD TRAF3 TRIM36 TRIM45 TTC22 TTC28 TUBB4BP7 URI1 UROS VPS26A YY1AP1 ZBP1 ZBTB44 ZDHHC11 ZMYM3 ZNF177 ZNF331 ZNF43 ZNF74

Gene list: GSK3A_KD_GDS4305_182_human_THP-1 acute myeloid leukemia cell line
Study: GDS4305
Link: http://www.ncbi.nlm.nih.gov/geo/query/acc.cgi?acc=GDS4305
